Organism: Rattus norvegicus
Source: Enrichr library TG GATES 2020
Set type: genes differentially expressed in rat or human cells and tissues after a compound
Resource: https://toxico.nibiohn.go.jp/english/

Genes (25):
G6pc2 Rt1-ec2 Ston2 Pdk4 Cyp2d4 Psat1 Ier5 Gjb2 Mgam Nfil3 Tram1 Ednrb Fam89a Dyrk2 Afmid Bcl3 Tcf7 Slc44a4 Ifit2 Noct Dhfr Cars1 Gata6 Pcdh18 Tomt

Set: 3hr TNF alpha
